# RAB23

Organism: Homo sapiens
Source: Harmonizome dataset LINCS L1000 CMAP CRISPR Knockout Consensus Signatures
Set type: gene perturbation
Association: gene-gene associations by differential expression of gene A following perturbation of gene B
Measurement: gene expression by L1000 assay

RAB23, member RAS oncogene family. This gene encodes a small GTPase of the Ras superfamily. Rab proteins are involved in the regulation of diverse cellular functions associated with intracellular membrane trafficking, including autophagy and immune response to bacterial infection. The encoded protein may play a role in central nervous system development by antagonizing sonic hedgehog signaling. Disruption of this gene has been implicated in Carpenter syndrome as well as cancer. Alternative splicing results in multiple transcript variants. [provided by RefSeq, Jul 2013] (NCBI Entrez Gene Database, 51715)

Increased expression (250):
SMC1A, AKAP12, AKAP8, SPRED2, CES1, MX1, SSBP2, GUCY1A1, LIMCH1, CFB, NLGN4X, HLA-DQA1, TNFAIP3, ISG15, CXCL14, PLAT, ASS1, STK26, PAK1, FBLN5, GNAI1, PDZD2, DNAJC12, GNAS, TRAF5,
CD52, IFIT1, PON3, ATF3, XIC, DACH1, BST2, PROM1, DPYSL2, COL14A1, PBX3, SCG5, LYN, COL4A3, MYH11, NPTX2, CLIC5, BMP2, RET, PAN2, IFI44L, C7, ZNF423, CD302, ISLR,
TMEM176B, MS4A4A, ITPR3, LGALS3BP, AGR2, SPTAN1, PUF60, ADGRL2, BZW1, ITM2C, MCOLN1, AZGP1, PELI1, CPVL, SLC39A8, DCLK1, SORL1, SNX7, GALNT7, AOX1, ABCA8, TMC5, FAR2, DEGS1, GALNT6,
JMJD6, SLIT2, SOBP, HOXC6, MEOX2, XAF1, ARPC1B, DIXDC1, PRUNE2, SYBU, CFH, TP53, IRS2, ZBTB20, CYFIP2, ANK2, AP2A2, ACKR3, CASP10, PEG10, GAREM1, ADH1B, TCIM, PWWP3A, SEMA3C,
NFASC, RGS5, EPCAM, RYBP, PSD3, DACT1, LGMN, KLF9, KRT19, AGTR1, MAP9, PER2, JUND, CXCL2, MGLL, GABARAPL1, CP, ITGA4, TRIM14, NDNF, QPRT, CRABP1, INSR, HYOU1, PRKACB,
IL13RA2, EDNRA, MYO5C, PARP8, IL6, SP110, HIP1, GOLIM4, MTR, ANK3, CXCL12, UBA1, ST3GAL5, ADD3, GNA14, ADH1C, EGR3, ADGRF5, GOLGA8A, WASL, MDK, CLDN3, CPB1, ADGRG2, MX2,
HSD17B6, PDIA3, TRIM36, GPC4, EPHA3, CD163, PTGER4, TOB1, SRSF6, TMEM255A, OLFML1, ROBO1, EFNA1, IFI44, ZDHHC6, BCHE, CHRDL1, IFI27, ADAMTSL3, DLX2, UCP2, RNF19B, GPC3, PDGFRA, S100P,
HOXC10, SFRP4, AEBP1, IL1R1, CSRNP2, F13A1, PTP4A2, MAP7, C1R, PDGFRL, SIDT2, SLC67A1, GAB2, SC5D, PTHLH, SCGB2A1, ZDHHC11, IQGAP2, GCH1, CSRP1, ECM2, TSPAN8, CIAPIN1, IGF1, DEPTOR,
IFI16, ANXA6, HTATIP2, ZBTB10, MARCHF6, CACNA2D2, PTPRN2, SOX11, NEFH, NR4A2, SULT1A2, FXYD6, HMGCS1, SERTAD2, LY6E, NVL, BRD2, KRT7, RETREG1, TOX3, CPM, TGFBI, DNAJC3, COL4A6, ABCG1,
C3orf52, FNBP1, IRF7, RBPMS, BRD4, CHD7, PELI2, GUSB, SPRY4, TMSB15A, IFI6, KRT18, USP47, SPON1, HSPA5, STAT6, PCDH9, ZNF331, TMEM176A, ADAR, FA2H, RSF1, MSLN, PIEZO2, EXPH5

Decreased expression (249):
GJA1, ATP6V1D, EIF1AY, GAPDH, CSTA, KRT5, KRT15, KRT6A, RRS1, CA12, KRT6B, SNCA, KRT13, CHAC1, IGFBP5, LOXL1, KRT16, SPRR1B, RHCG, CRCT1, STC2, SPRR3, S100A8, PI3, SPRR1A,
KLK11, S100A2, WDR7, CRNN, RGCC, CA2, SLC6A8, RPS4Y1, RPS5, DSG3, S100A9, KDM5D, KLK10, SERPINB5, KRT14, VSNL1, HBD, IL1RN, SERPINB3, RRAGA, DSP, CD40, S100A7, METRN, SERPINB2,
MYBL1, GMDS, SPRR2B, PITX1, CRYBG1, SPINK5, PKP1, CALML3, KRT17, MMP12, CSF2RB, AKR1B10, MAN2A1, TRIM29, SLURP1, ADM, TGM3, FN1, DNAJA3, AHSP, TIMM22, CAPG, LYZ, TGM1, MT1G,
KLK13, TMEM158, ANXA1, CAMK2N1, SIRT3, SST, CLIC3, COG5, CSRP3, CAV2, ENO2, CNN3, IVL, CHKB, ACP3, RALB, SERPINE2, H1-2, TM4SF1, SERPINB1, CST7, KANK1, LY6D, FAM162A, KLK12,
SLC4A1, CD9, ITGA6, INHBB, MALL, CXCL11, S100A14, TMPRSS11E, PPP1R3C, PGAM1, MDFIC, TMEM14B, TACC1, CYB5A, COL15A1, HDDC2, SYNGR3, PGD, STEAP1, BTF3P11, ALAS2, TMPRSS11D, CLCN3, PMEL, PHLDA1,
NDUFB6, EREG, ETHE1, MMP11, TGFBR2, TSPO, PPL, EHBP1, LEF1, CREB3L2, SLC6A14, HSPB6, CITED2, FGFR3, CALB2, FGFBP1, IMPA2, SERPINA3, IGFBP2, MMD, HILPDA, KRT23, CRISP3, DCTN3, HBB,
PLIN3, USP9Y, TPSAB1, MAL, SERPINA1, COL5A1, SCEL, TRIM16, DDX3Y, PTGER3, ATP2B4, DEFB4A, KLK8, RHOD, PFN2, DUOX2, RCAN1, TGFBR3, KLF1, RAB25, RPL29, PLBD1, MT1H, COL2A1, COL6A3,
EMP1, CHMP6, HOPX, SERPINB4, CCK, CTSG, LRP8, CAV1, ALDH1A1, COPS4, FXYD3, RBX1, RDH11, KLK6, VEGFC, TNFRSF12A, SAR1B, SH3YL1, CD59, CHMP5, TACSTD2, SRGN, ID2, ZNF185, PLA2G4A,
HTRA1, EPB42, TYR, SFN, FOCAD, SOX9, CAAP1, VTI1B, KLK7, PCK1, AQP1, ATP6V0E2, SLC16A1, ADGRG6, DAD1, KRT1, TPM2, TSPAN7, STAT3, TESC, PRB4, SLC24A3, EVPL, MYL2, MT1X,
MMP1, RPL35A, GZMH, COL5A2, GZMB, RPL10A, DEPP1, MUC5B, SPINT2, CYP1A1, UQCR11, DIO2, TAL1, CAVIN2, CENPM, P3H2, CHI3L1, PLVAP, COXFA4L2, DHRS1, ACTN1, HS2ST1, TMEM134, CD82

Link: https://ncbi.nlm.nih.gov/gene/51715
